# Increased drug resistance in A-549, Hydrogen Peroxide (H2O2) 5.0 µM

Organism: Homo sapiens
Source: BioGRID ORCS
Library: GECKO (CRISPRn, knockout, Cas9)
Format: Pool, positive selection
Genes scored: 199
Analysis: RIGER
Study: Tian M (2023), PMID 36584827

KO of the hit gene results in increased resistance to hydrogen peroxide, H2O2

Hits (199):
- MSS51: NES (Normalized enrichment score) 0.00194
- CACNA1G: NES (Normalized enrichment score) 0.00402
- BSCL2: NES (Normalized enrichment score) 0.00413
- LRTM1: NES (Normalized enrichment score) 0.00499
- KCNMB3 (potassium calcium-activated channel subfamily M regulatory beta subunit 3): NES (Normalized enrichment score) 0.00559
- ZNF534 (zinc finger protein 534): NES (Normalized enrichment score) 0.00583
- WHAMM: NES (Normalized enrichment score) 0.00741
- FAM193A: NES (Normalized enrichment score) 0.00755
- PCDHA10: NES (Normalized enrichment score) 0.0123
- RTN3: NES (Normalized enrichment score) 0.0123
- STEAP3: NES (Normalized enrichment score) 0.0141
- MIB2: NES (Normalized enrichment score) 0.0144
- FOXP1: NES (Normalized enrichment score) 0.0145
- SLC41A2: NES (Normalized enrichment score) 0.0146
- SETDB2: NES (Normalized enrichment score) 0.0149
- GCNT2: NES (Normalized enrichment score) 0.0157
- KAZN: NES (Normalized enrichment score) 0.0163
- LRRC15: NES (Normalized enrichment score) 0.0177
- ZNF410: NES (Normalized enrichment score) 0.0184
- IGFL2: NES (Normalized enrichment score) 0.0185
- CD22 (CD22 molecule): NES (Normalized enrichment score) 0.0205
- SHBG: NES (Normalized enrichment score) 0.0205
- BSND (barttin CLCNK type accessory subunit beta): NES (Normalized enrichment score) 0.0207
- RASGRF1: NES (Normalized enrichment score) 0.0209
- SEC31A: NES (Normalized enrichment score) 0.0211
- MLC1: NES (Normalized enrichment score) 0.0214
- BANK1: NES (Normalized enrichment score) 0.0215
- MYH11: NES (Normalized enrichment score) 0.022
- ADCY8: NES (Normalized enrichment score) 0.0225
- BRCC3: NES (Normalized enrichment score) 0.0226
- AAAS: NES (Normalized enrichment score) 0.0227
- FN1: NES (Normalized enrichment score) 0.0231
- MKRN2OS: NES (Normalized enrichment score) 0.0234
- PACSIN2 (protein kinase C and casein kinase substrate in neurons 2): NES (Normalized enrichment score) 0.0236
- KCTD18: NES (Normalized enrichment score) 0.0237
- POGZ: NES (Normalized enrichment score) 0.0241
- POU2F1: NES (Normalized enrichment score) 0.0242
- ZSCAN21: NES (Normalized enrichment score) 0.0246
- DMKN: NES (Normalized enrichment score) 0.0247
- PNPLA1: NES (Normalized enrichment score) 0.0255
- ATP8B3: NES (Normalized enrichment score) 0.0257
- UBE2D4: NES (Normalized enrichment score) 0.026
- CNTN5: NES (Normalized enrichment score) 0.0267
- TRPC4: NES (Normalized enrichment score) 0.0272
- PNPLA7: NES (Normalized enrichment score) 0.0274
- TRMT2A: NES (Normalized enrichment score) 0.0279
- NIT1: NES (Normalized enrichment score) 0.0283
- GOSR1: NES (Normalized enrichment score) 0.0284
- AIF1 (allograft inflammatory factor 1): NES (Normalized enrichment score) 0.0285
- MSR1: NES (Normalized enrichment score) 0.0285
- CAMK2D: NES (Normalized enrichment score) 0.0286
- TEKT2: NES (Normalized enrichment score) 0.0293
- PLTP: NES (Normalized enrichment score) 0.0295
- NELL2: NES (Normalized enrichment score) 0.0304
- BACE1: NES (Normalized enrichment score) 0.0305
- CMPK2: NES (Normalized enrichment score) 0.0305
- H3-3A: NES (Normalized enrichment score) 0.0308
- SWT1: NES (Normalized enrichment score) 0.0309
- TMEM161A: NES (Normalized enrichment score) 0.031
- WDR20: NES (Normalized enrichment score) 0.0319
- MIEF2: NES (Normalized enrichment score) 0.0329
- SPINK5: NES (Normalized enrichment score) 0.0337
- VEGFA: NES (Normalized enrichment score) 0.0342
- UGT1A9: NES (Normalized enrichment score) 0.0343
- FLII: NES (Normalized enrichment score) 0.0349
- TBX5: NES (Normalized enrichment score) 0.035
- LAMA3: NES (Normalized enrichment score) 0.0352
- OGDH (oxoglutarate dehydrogenase): NES (Normalized enrichment score) 0.0361
- MKNK1: NES (Normalized enrichment score) 0.0364
- AGAP1 (ArfGAP with GTPase domain, ankyrin repeat and PH domain 1): NES (Normalized enrichment score) 0.0365
- CAMK2B: NES (Normalized enrichment score) 0.0378
- DPT: NES (Normalized enrichment score) 0.0384
- ST3GAL3 (ST3 beta-galactoside alpha-2,3-sialyltransferase 3): NES (Normalized enrichment score) 0.0387
- ETV6: NES (Normalized enrichment score) 0.0389
- PRUNE2: NES (Normalized enrichment score) 0.0394
- NOX4: NES (Normalized enrichment score) 0.0396
- DNAI4: NES (Normalized enrichment score) 0.0397
- BTN3A1 (butyrophilin subfamily 3 member A1): NES (Normalized enrichment score) 0.0398
- CSTA: NES (Normalized enrichment score) 0.0404
- BRDT (bromodomain testis associated): NES (Normalized enrichment score) 0.0412
- ANKRD45: NES (Normalized enrichment score) 0.0414
- DENND4A: NES (Normalized enrichment score) 0.0419
- CRYBB1: NES (Normalized enrichment score) 0.0431
- GOLGA7: NES (Normalized enrichment score) 0.0433
- IGFALS: NES (Normalized enrichment score) 0.0435
- SLC24A4: NES (Normalized enrichment score) 0.0437
- INCA1 (inhibitor of CDK, cyclin A1 interacting protein 1): NES (Normalized enrichment score) 0.0442
- SYPL1: NES (Normalized enrichment score) 0.0449
- ST6GALNAC4: NES (Normalized enrichment score) 0.0461
- AQP1 (aquaporin 1 (Colton blood group)): NES (Normalized enrichment score) 0.0463
- NFIA: NES (Normalized enrichment score) 0.0464
- TPO: NES (Normalized enrichment score) 0.0464
- PABIR2 (PABIR family member 2): NES (Normalized enrichment score) 0.0466
- HHIPL1: NES (Normalized enrichment score) 0.0467
- NPNT: NES (Normalized enrichment score) 0.0485
- ZNF382: NES (Normalized enrichment score) 0.0486
- NEIL2: NES (Normalized enrichment score) 0.0486
- CEACAM1 (CEA cell adhesion molecule 1): NES (Normalized enrichment score) 0.0488
- CHRNA7: NES (Normalized enrichment score) 0.0492
- LGALS13: NES (Normalized enrichment score) 0.0492
- JMJD6: NES (Normalized enrichment score) 0.0492
- CCM2: NES (Normalized enrichment score) 0.0493
- C15orf40: NES (Normalized enrichment score) 0.0494
- ZNF641: NES (Normalized enrichment score) 0.0498
- NUP62CL: NES (Normalized enrichment score) 0.05
- MAGED1 (MAGE family member D1): NES (Normalized enrichment score) 0.05
- ARB2A: NES (Normalized enrichment score) 0.0502
- SNX18: NES (Normalized enrichment score) 0.0503
- ZNF831: NES (Normalized enrichment score) 0.0504
- ZNF419: NES (Normalized enrichment score) 0.0508
- OSBPL3: NES (Normalized enrichment score) 0.0515
- HAS3: NES (Normalized enrichment score) 0.052
- FAM13B: NES (Normalized enrichment score) 0.0521
- PTPRN2 (protein tyrosine phosphatase receptor type N2): NES (Normalized enrichment score) 0.0524
- RABL6: NES (Normalized enrichment score) 0.0527
- GDA (guanine deaminase): NES (Normalized enrichment score) 0.0529
- TNFRSF25 (TNF receptor superfamily member 25): NES (Normalized enrichment score) 0.0537
- CCKBR (cholecystokinin B receptor): NES (Normalized enrichment score) 0.054
- CELF4: NES (Normalized enrichment score) 0.054
- CFAP46: NES (Normalized enrichment score) 0.0543
- JARID2: NES (Normalized enrichment score) 0.0545
- NF2: NES (Normalized enrichment score) 0.0548
- DEF8: NES (Normalized enrichment score) 0.0551
- MYO5A: NES (Normalized enrichment score) 0.0554
- VPS4B: NES (Normalized enrichment score) 0.0555
- PRG3: NES (Normalized enrichment score) 0.0557
- PDLIM1: NES (Normalized enrichment score) 0.0558
- WLS: NES (Normalized enrichment score) 0.0558
- LAMC3: NES (Normalized enrichment score) 0.0559
- ACHE (acetylcholinesterase (Yt blood group)): NES (Normalized enrichment score) 0.0562
- CAPG: NES (Normalized enrichment score) 0.0563
- SDR42E1: NES (Normalized enrichment score) 0.057
- ANKH: NES (Normalized enrichment score) 0.0572
- GAB1: NES (Normalized enrichment score) 0.0573
- HAO2 (hydroxyacid oxidase 2): NES (Normalized enrichment score) 0.0575
- HTR7: NES (Normalized enrichment score) 0.0577
- ITGA2B: NES (Normalized enrichment score) 0.0578
- COG5: NES (Normalized enrichment score) 0.0584
- SULF2: NES (Normalized enrichment score) 0.0587
- SGCD: NES (Normalized enrichment score) 0.0589
- RNFT2 (ring finger protein, transmembrane 2): NES (Normalized enrichment score) 0.0591
- ABCA1: NES (Normalized enrichment score) 0.06
- TMEM200A: NES (Normalized enrichment score) 0.0607
- FHIT: NES (Normalized enrichment score) 0.0607
- TNIP1: NES (Normalized enrichment score) 0.0614
- ARHGEF18: NES (Normalized enrichment score) 0.0617
- FCRL1: NES (Normalized enrichment score) 0.0618
- BTBD1: NES (Normalized enrichment score) 0.0621
- DMXL2: NES (Normalized enrichment score) 0.0622
- PABIR3: NES (Normalized enrichment score) 0.0624
- MMP21: NES (Normalized enrichment score) 0.0625
- SLC46A2: NES (Normalized enrichment score) 0.0626
- NIPSNAP3B: NES (Normalized enrichment score) 0.0626
- TBC1D10C: NES (Normalized enrichment score) 0.0629
- MAP3K11: NES (Normalized enrichment score) 0.0632
- ARMCX1: NES (Normalized enrichment score) 0.0632
- LGALS12: NES (Normalized enrichment score) 0.0637
- FLVCR2: NES (Normalized enrichment score) 0.0637
- CCHCR1: NES (Normalized enrichment score) 0.0639
- PRR29: NES (Normalized enrichment score) 0.0639
- UGT2A1: NES (Normalized enrichment score) 0.0643
- PLSCR5: NES (Normalized enrichment score) 0.0644
- CDYL2: NES (Normalized enrichment score) 0.0646
- CCT7 (chaperonin containing TCP1 subunit 7): NES (Normalized enrichment score) 0.0649
- MADD: NES (Normalized enrichment score) 0.0651
- CYP3A5: NES (Normalized enrichment score) 0.0651
- LILRB3: NES (Normalized enrichment score) 0.0656
- ZNF45: NES (Normalized enrichment score) 0.0658
- ABCG5: NES (Normalized enrichment score) 0.0663
- CARD19: NES (Normalized enrichment score) 0.0668
- GLIS2 (GLIS family zinc finger 2): NES (Normalized enrichment score) 0.0673
- CLU: NES (Normalized enrichment score) 0.0674
- APOM: NES (Normalized enrichment score) 0.0675
- PTPRD: NES (Normalized enrichment score) 0.068
- PRC1: NES (Normalized enrichment score) 0.0689
- USH1C: NES (Normalized enrichment score) 0.069
- EPG5: NES (Normalized enrichment score) 0.0703
- TNFSF12-TNFSF13: NES (Normalized enrichment score) 0.0705
- SPG7: NES (Normalized enrichment score) 0.0705
- RASGRP4: NES (Normalized enrichment score) 0.0708
- SRRT: NES (Normalized enrichment score) 0.072
- KCNK17: NES (Normalized enrichment score) 0.0725
- ATP13A2: NES (Normalized enrichment score) 0.0734
- MORC2: NES (Normalized enrichment score) 0.0739
- ZNF181: NES (Normalized enrichment score) 0.0741
- GALK2: NES (Normalized enrichment score) 0.0743
- PAMR1 (peptidase domain containing associated with muscle regeneration 1): NES (Normalized enrichment score) 0.0745
- PHF8: NES (Normalized enrichment score) 0.0752
- PAPOLA: NES (Normalized enrichment score) 0.0755
- CYP2E1 (cytochrome P450 family 2 subfamily E member 1): NES (Normalized enrichment score) 0.0769
- SCUBE2: NES (Normalized enrichment score) 0.0775
- GSTM1: NES (Normalized enrichment score) 0.0818
- PTPA (protein phosphatase 2 phosphatase activator): NES (Normalized enrichment score) 0.0822
- OR5J2: NES (Normalized enrichment score) 0.086
- CYP21A2: NES (Normalized enrichment score) 0.0913
- DHODH: NES (Normalized enrichment score) 0.0922
- ZNF648: NES (Normalized enrichment score) 0.0941
- PTTG1IP: NES (Normalized enrichment score) 0.0954
- IFNE: NES (Normalized enrichment score) 0.102

Cells: A-549 (Lung Cancer Cell Line)
Setup: Drug Exposure, 10 Days, Hydrogen Peroxide (H2O2) 5.0 µM
Phenotype: response to chemicals
